AC-65-TK51_0.1uM
Homo sapiens, Harmonizome dataset NIBR DRUG-seq U2OS MoA Box Gene Expression Profiles

Dose=0.1uM, NS-398, Cyclooxygenase-2 Inhibitors targeting SC5D (Novartis, 4553)

Link: https://pubchem.ncbi.nlm.nih.gov/compound/4553
Set type: drug perturbation
Association: gene-drug perturbation associations by differential expression of gene following drug perturbation
Measurement: gene expression by RNA-seq

Increased expression (14):
BUD31 UBC MRPL14 UBB RPS5 ATP5MF NDUFA11 CDC20 PPDPF GAPDH HSPB1 CST3 RPLP2 S100A9

Decreased expression (1):
NBAS
